# LJP005 A549 24H-pelitinib-0.04

Organism: Homo sapiens
Source: Enrichr library LINCS L1000 Chem Pert
Set type: genes differentially expressed after treatment with a drug or compound
Resource: https://clue.io/

Up-regulated or higher (34):
ADRB2, AKAP12, ALOX5AP, ANXA2, CAST, CAV1, CCP110, CDC42, CEACAM6, CHN1, CP, CSGALNACT1, CX3CR1, FBLN1, FOLR1, GJA1, HCAR3, LCN2, LGALS3, MAOA, MARCKS, MEIS1, MTUS1, NFATC3, NRIP1,
PRUNE2, RHOB, S100A10, SORL1, SYBU, TENT5A, UGDH, ZBTB35, ZNF652

Down-regulated or lower (50):
- ABCC5 (ATP binding cassette subfamily C member 5)
- ANPEP (alanyl aminopeptidase, membrane)
- AREG (amphiregulin)
- CALML3 (calmodulin like 3)
- CCND1 (cyclin D1)
- CD24 (CD24 molecule)
- CD27 (CD27 molecule)
- CD52 (CD52 molecule)
- CD59 (CD59 molecule (CD59 blood group))
- CDH2 (cadherin 2)
- CDH3 (cadherin 3)
- CRYBG1 (crystallin beta-gamma domain containing 1)
- CXCR4 (C-X-C motif chemokine receptor 4)
- DENND2D (DENN domain containing 2D)
- DHRS2 (dehydrogenase/reductase 2)
- FZD6 (frizzled class receptor 6)
- GOLT1B (golgi transport 1B)
- GSTM3 (glutathione S-transferase mu 3)
- HLA-DPA1 (major histocompatibility complex, class II, DP alpha 1)
- HLA-DQA1 (major histocompatibility complex, class II, DQ alpha 1)
- HOPX (HOP homeobox)
- INPP4B (inositol polyphosphate-4-phosphatase type II B)
- KRT6B (keratin 6B)
- LEF1 (lymphoid enhancer binding factor 1)
- MAPK13 (mitogen-activated protein kinase 13)
- NETO2 (neuropilin and tolloid like 2)
- PHLDA1 (pleckstrin homology like domain family A member 1)
- PI3 (peptidase inhibitor 3)
- RAD23B (RAD23 nucleotide excision repair protein B)
- RECQL (RecQ like helicase)
- RGS2 (regulator of G protein signaling 2)
- SERPINA5 (serpin family A member 5)
- SERPINB3 (serpin family B member 3)
- SERPINE2 (serpin family E member 2)
- SFRP1 (secreted frizzled related protein 1)
- SLC16A3 (solute carrier family 16 member 3)
- SLC20A1 (solute carrier family 20 member 1)
- SLC38A1 (solute carrier family 38 member 1)
- SPRR1A (small proline rich protein 1A)
- SPRR1B (small proline rich protein 1B)
- SPRR3 (small proline rich protein 3)
- SPRY2 (sprouty RTK signaling antagonist 2)
- TCF4 (transcription factor 4)
- TFPI2 (tissue factor pathway inhibitor 2)
- TMEM158 (transmembrane protein 158)
- TMEM45A (transmembrane protein 45A)
- TRIB2 (tribbles pseudokinase 2)
- USP6NL (USP6 N-terminal like)
- WASF3 (WASP family member 3)
- WNT5A (Wnt family member 5A)
